# SCA1_Knock-in_GDS1756_232_mouse_Cerebellum tissue - 12 weeks of age

Organism: Mus musculus (genes given as human orthologs)
Source: Harmonizome dataset GEO Signatures of Differentially Expressed Genes for Gene Perturbations
Set type: gene perturbation
Association: gene-gene associations by differential expression of gene A following perturbation of gene B
Measurement: gene expression by microarray

Increased expression (280):
ABCG5, ACOX2, ACSM3, ADAM7, ADAMTS4, ADGRD1, ADH7, ADHFE1, ADRA2B, ADTRP, AIM2, AJUBA, AKAP7, ALKBH3, AMH, AMPH, ANKRD13A, AOAH, AP1M2, AP2A2, APBA3, APBB1, ARG2, ART4, ASB6,
ATP1B4, ATP2C2, AVP, BMP15, BTK, C1QA, C1QTNF12, C1QTNF3, CABP5, CACNG1, CAPZA3, CARNS1, CCL11, CCL19, CCRL2, CD19, CD3G, CD8B, CDH10, CDKL2, CELSR1, CELSR2, CENPN, CETN1, CFAP184,
CHODL, CLCNKA, CLDN8, CLDN9, CLEC4F, CLEC6A, CMTM7, CNIH3, CRYM, CTRB2, CXCL10, CYP3A5, CYP4F3, CYTH2, DAPP1, DAXX, DHX57, DHX9, DIDO1, DLAT, DLX2, DMBT1, DNAH5, DRC2, DSC1,
E2F8, ECT2, EIF2B4, EQTN, ERCC6L, ESD, ESYT3, EVI5, F13B, FBXO9, FGG, FHL3, FOXA1, FOXA2, FOXD3, FOXG1, FOXO4, FTH1, GATA1, GBP3, GBP4, GFI1, GLP1R, GNA13, GNAS,
GORASP2, GPRIN1, GPX6, H1-6, HINT1, HNRNPD, HOXA1, HOXD8, HP, HRH1, HSF2, IDO1, IFT70A, IL17B, IL27RA, IL7R, INTS12, INTS7, INTS9, IRX4, ITGA8, ITGAE, KCNS1, KCTD20, KLHL22,
KLK10, KLRD1, KMT2C, LALBA, LEMD2, LINGO1, LIPC, LMO1, LRP10, LRP5, LRRC14, LTB4R2, MAK, MAP4K2, MDP1, MED12, MKI67, MME, MMP11, MMP13, MMP3, MOGAT1, MRE11, MRGPRX3, MS4A2,
MSC, MYO7A, MYO7B, NAIP, NAPSA, NBR1, NCF4, NCR1, NEDD9, NFE2, NFE2L1, NIPSNAP1, NOL11, NOP58, NPR2, NUP54, OR5D16, OR8A1, OVOL1, PABPC1, PCDHB11, PCK2, PDCL2, PDE6A, PDLIM2,
PIWIL1, PKHD1, PKHD1L1, PLEKHF1, PLPP2, POPDC3, PQBP1, PRKX, PROC, PROKR1, PSMB5, PSMB8, PSME4, PTH2R, PTPRCAP, RAB2B, RAD51D, RAG2, RAI2, RAMP2, RAX, RBP7, RCBTB1, RD3, REEP1,
RERE, RETREG2, RFC1, RING1, RIPK3, RNF135, RNF14, RPS26, RSBN1, SAPCD1, SAXO4, SCGN, SDHD, SEC11A, SERPINA6, SERPINB2, SFTPC, SGCA, SGCD, SHCBP1, SLC17A9, SLC35A5, SLC44A3, SLC4A2, SLC5A7,
SLC6A1, SLC7A3, SMARCD2, SNAP47, SNAPC5, SOCS2, SORCS2, SPINT2, SPSB4, SRP14, SRPRA, ST3GAL2, ST7, STAMBP, STX6, SULT1C2, SYT8, TAFA5, TAS1R3, TAS2R4, TAT, TBL3, TBX15, TBX3, TBXT,
TCERG1, THOC6, TIAM2, TIMCC, TMPRSS11D, TNPO3, TOMM70, TPO, TRIM15, TRIM23, TRIM31, TSHB, TSPAN10, TSSK3, UGT2A3, UPF3B, UPK3A, UTS2, VPS13C, VPS4B, ZBTB45, ZDHHC12, ZDHHC3, ZFPM1, ZFYVE26,
ZNF318, ZNF521, ZNF790, ZNF865, ZNHIT2

Decreased expression (197):
AADAT, ABHD3, ADCY9, ADIPOR2, ADRB1, AKNA, ALAS2, AMDHD1, ANGPTL4, AP3B1, ART3, ATP6V1G2, BAIAP2L1, BCL2, CACNA1S, CAMSAP1, CAPN2, CBX1, CCDC167, CCDC70, CCL3L3, CCR7, CD244, CD274, CD93,
CDCA7, CDH2, CENPA, CHMP5, CHST14, CHST3, CKS2, CLPTM1, CNTN4, CSTF2T, CXCL6, CYP26A1, DDX4, DEAF1, DEPDC1, DERL2, DHX38, DNAH11, DOK5, DPY30, DUSP7, EDN2, EFCAB7, EIF4E, EPHA2,
EREG, ETF1, FAM120A, FBLIM1, FCHSD1, FGF21, FGF6, FLYWCH1, GALR2, GCNT1, GEMIN2, GFM2, GIPC2, GJC2, GK, GPT2, GRB14, GRID1, HAAO, HAND2, HDGFL2, HGS, HIRA, HOXB13, HPRT1,
ID4, IDUA, IFRD1, ITGBL1, JOSD2, KCNB1, KIAA1191, KRABD3, LDHB, LOC81691, LRP6, LSM8, ME2, MEIS3, METTL13, MMS19, MNS1, MRTO4, MSRA, MTCH2, MTFR1L, MTMR1, MYBL1, MYH4, MYL10,
MYO1H, NCF2, NDUFS3, NKX2-3, NKX3-1, NOP14, NOTCH2, NSDHL, NTNG2, NUB1, NUP210, OSR1, PAK1, PCDHA12, PCNX1, PDRG1, PFDN5, PIGB, PIP4K2B, PLEKHA5, PLK3, PLPPR4, PMPCB, POF1B, PORCN,
PPP1R15A, PPP1R16B, PROCR, PSMB4, PSTPIP1, PTK2B, PTPRE, PYROXD1, QPCT, RAB20, RAB29, RAB31, RAD9B, RBM10, RBM38, RNF43, RPA2, RPL35, RPS6KC1, RRP9, S100A16, SACM1L, SAFB2, SCN10A, SCN11A,
SEC23B, SECTM1, SEMA6A, SEPTIN7, SERPINA5, SF3B2, SKIL, SLC25A36, SLC27A5, SLC6A18, SMOC2, SNCG, STBD1, STX2, SUDS3, SV2A, TAC1, TAF4, TAF8, TARS2, TEAD1, TENT5C, THAP2, THYN1, TLE4,
TMEM100, TMEM45B, TRIM11, TRIM47, TRMT10C, TSLP, TUSC3, TWIST1, TXNRD2, UBE2T, VAV1, VPREB1, VTN, WNT4, ZBTB32, ZC3H12A, ZMAT5, ZMYM4, ZNF773, ZPBP, ZPR1, ZSCAN2

Study: GDS1756
Link: http://www.ncbi.nlm.nih.gov/geo/query/acc.cgi?acc=GDS1756
